Organism: Homo sapiens
Source: Harmonizome dataset Carcinogenome Chemical Perturbation Carcinogenicity Signatures
Set type: small molecule perturbation
Association: gene-small molecule perturbation associations by differential expression of gene following small molecule perturbation
Measurement: gene expression by L1000 assay

Increased expression (41):
- CXCL2 (C-X-C motif chemokine ligand 2)
- CRTAP (cartilage associated protein)
- PNKP (polynucleotide kinase 3'-phosphatase)
- LCN2 (lipocalin 2)
- HERC6 (HECT and RLD domain containing E3 ubiquitin protein ligase family member 6)
- TREM1 (triggering receptor expressed on myeloid cells 1)
- CGRRF1 (cell growth regulator with ring finger domain 1)
- BACE2 (beta-secretase 2)
- PPARG (peroxisome proliferator activated receptor gamma)
- MEF2C (myocyte enhancer factor 2C)
- PRKCH (protein kinase C eta)
- CYCS (cytochrome c, somatic)
- CHN1 (chimerin 1)
- SIRT3 (sirtuin 3)
- ILK (integrin linked kinase)
- EGF (epidermal growth factor)
- VGLL4 (vestigial like family member 4)
- PAF1 (PAF1 component of Paf1/RNA polymerase II complex)
- SFTPB (surfactant protein B)
- LRRC17 (leucine rich repeat containing 17)
- GPER1 (G protein-coupled estrogen receptor 1)
- GDPD5 (glycerophosphodiester phosphodiesterase domain containing 5)
- GPATCH8 (G-patch domain containing 8)
- ANO1 (anoctamin 1)
- ARPP19 (cAMP regulated phosphoprotein 19)
- GATA2 (GATA binding protein 2)
- COCH (cochlin)
- NUP133 (nucleoporin 133)
- STUM (stum, mechanosensory transduction mediator homolog)
- ZFHX4 (zinc finger homeobox 4)
- SMARCD3 (SWI/SNF related BAF chromatin remodeling complex subunit D3)
- EVL (Enah/Vasp-like)
- CTR9 (CTR9 component of Paf1/RNA polymerase II complex)
- NDUFS4 (NADH:ubiquinone oxidoreductase subunit S4)
- IRF7 (interferon regulatory factor 7)
- OAS2 (2'-5'-oligoadenylate synthetase 2)
- CTNNAL1 (catenin alpha like 1)
- SNX7 (sorting nexin 7)
- CEMIP2 (cell migration inducing hyaluronidase 2)
- MLLT11 (MLLT11 transcription factor 7 cofactor)
- PPP1CB (protein phosphatase 1 catalytic subunit beta)

Decreased expression (35):
SCAND1, NT5DC2, CNDP2, C2CD5, IARS2, VAT1, CCNB2, PLK1, CHMP4B, TLR4, DHRS7, SLC7A5, TRAPPC6A, SPAG4, PALB2, ASAH1, TOR3A, RBM15, LIN28A, CAB39, KDM7A, IGSF6, DPPA4, DCK, MFHAS1,
FOXJ3, H1-3, PMM2, UTP6, AZGP1, HLA-DMA, KLF1, DGKQ, L1TD1, OFD1

Gene set: CRCGN014_HEPG2_3H:E10
hydrazine sulfate 40.0 um perturbation at 3 h in HEPG2 (Carcinogenome)
